Organism: Homo sapiens
Source: Enrichr library L1000 Kinase and GPCR Perturbations
Set type: genes differentially expressed after knockdown, knockout, mutation or overexpression of the named gene
Resource: https://clue.io/

Up-regulated or higher (300):
ABHD8, ACADS, ACAT2, ACOT9, ACOX3, ACVR1B, ADAM11, ADO, ALX4, AMBP, ANKRD17, ARHGEF12, ARHGEF15, ARL2BP, ARR3, ASB8, ATAD5, ATXN3L, BAD, BAG5, BAIAP2L2, BCO1, BEAN1, BFSP2, BID,
BRS3, BTNL2, C2orf68, C3orf36, CACNA1E, CACNA1G, CACNA1I, CACNG1, CACNG2, CAMK2B, CCDC28B, CCDC85C, CCNB1, CDKL2, CEP104, CEP162, CFAP74, CGRRF1, CHAT, CHD5, CHML, CHRNE, CIITA, CLCN6, CLPX,
CNOT4, COQ6, CPLANE2, CPLX2, CPTP, CRH, CRHR2, CRK, CRYBB2P1, CRYGA, CST8, CUL3, CUL5, DAGLA, DDX52, DHRS7, DKFZP434C153, DLD, DLGAP1, DNAJC16, DNAJC28, DNAJC4, DNMT3A, DOT1L, DPF3,
DUSP21, DYRK1A, EBNA1BP2, EMC1, ENOPH1, ENTREP2, EPB41L4A, EPB41L4A-DT, EPHA3, ERICH1, ETAA1, EVI5, FAM168A, FAM186A, FBXL18, FOXL1, FRMPD4, GABRA3, GAPVD1, GART, GCGR, GCKR, GLRA2, GNAT1, GPATCH3,
GPR3, GRIK3, GRIP2, GRK6, HCRT, HGFAC, HIF1A, HOXA6, HRH1, HS2ST1, HSPA1A, HTR1A, ICAM5, ICOSLG, IFNAR1, IFRD2, IL27RA, ITGAX, JMJD6, JRKL, KATNB1, KCNC1, KIFC3, KIR3DX1, KRT36,
KRT83, LAP3, LFNG, LINC00474, LOC100129648, LOC100272228, LOC100506162, LOC100506571, LRIT1, LRRC75B, LY6G5C, LYL1, MAGI2, MAN2A2, MAP3K20, MAST1, MBOAT7, METTL2B, METTL5, MIF, MMACHC, MOCS1, MRPL39, MRPS14, MRPS18B,
MTHFSD, MTMR8, MUL1, NAA40, NDUFA6, NDUFA8, NENF, NEUROD2, NF1, NFRKB, NMUR1, NOC4L, NOP14, NOP14-AS1, NOS1, NOSIP, NPHP1, NPHP4, NRL, NTSR1, OCM2, OR7C1, OSBPL2, P2RX2, PAK5,
PANK4, PAX8, PCDH7, PCDHGA1, PCNX2, PDE11A, PDE12, PDGFB, PEX26, PHAF1, PI4K2A, PIN1, PLAAT2, PMS2P2, PMS2P4, PPARD, PPBPP2, PPFIBP1, PPIL2, PPP2R5B, PPP6R2, PRDM10, PRKCA, PRKCE, PRMT8,
PRO2012, PROC, PRRG2, PTK2B, RANBP10, RASSF8, RCVRN, RECQL, RGS12, RGS6, RNH1, RPL6, RPL9, RPS24, RPS29, RUNX1, RUNX2, RUSC2, SAMD4A, SBNO1, SEL1L, SEMA7A, SIK2, SIPA1L3, SIRT4,
SLC25A23, SLC2A6, SLC38A12, SLC4A5, SLC66A1, SMPD1, SNAPC4, SNCB, SNTB2, SOS2, SPR, SPTB, STAU1, STUB1, SYNGR4, SYNJ1, TAF4, TAS2R10, TAS2R8, TBX5, TBX6, TCF20, TDRD3, TET3, TIMM9,
TLR6, TMEM127, TMEM151B, TMLHE, TRADD, TRAF3, TRIM10, TRIM14, TRIM48, TRIM52, TRIP11, TRPM6, TTC22, TUB, TXNRD1, UBC, UBXN6, UNC5C, URB1, USP2, USP27X, USP29, UTP20, WAPL, WASF3,
WDR3, WDR5B, WNT3, WNT8B, ZBED4, ZC3H7B, ZER1, ZFP2, ZFR, ZNF202, ZNF223, ZNF235, ZNF324, ZNF440, ZNF444, ZNF471, ZNF512B, ZNF639, ZNF667, ZNF749, ZNF778, ZNF787, ZNF79, ZNF8, ZSCAN5A

Down-regulated or lower (300):
FHL2, SPACA1, PRX, PKD2L2, TLX2, MAGOH2P, MIR622, FMO6P, TRBV10-2, RPL7, MPZL1, AFF3, NTN3, PIGO, PLEKHH3, ZSCAN2, BIN3-IT1, RECQL5, MC3R, NACA2, CHRNA10, TERF1, SLC28A1, NASP, KCNG1,
FETUB, ABCF3, OSBPL7, ADI1, BRF1, RAB30, PSMB4, NFKBIB, TAF6L, ETV3, OPRK1, CHTOP, ADAMTS7, PAICS, VPS72, CXCR6, GRIK4, FUT5, NGDN, CYP2W1, BRF2, SUV39H1, MECR, PIWIL2, PAGR1,
DUT, TBCC, RPA2, DNPEP, ZNF224, POU4F3, WNT2B, VPS45, PXN, BPNT1, FUS, SLC11A2, PTPRU, GSG1, OAZ3, TAF6, TAAR3P, KLHL1, GMEB1, TGM4, GPR137, PCBD1, CYP2A7P1, DPH5, JAK3,
ENTPD2, FBXW10B, NKTR, RAD51, SMIM2, VWA7, TNFRSF8, ZNF768, NRAS, FN3K, PSMD4, HMHB1, MTHFR, GHRH, KCNIP2, GUCA1B, TEX15, IL9R, PKMYT1, ARSD, GLP1R, RPL10, POU2F2, LOC100131510, GFER,
ASIC3, TBCD, PGM5, MYCN, MIA2, ELAC2, FOXP3, OR1F1, TMEM109, POU2F1, GPR68, C14ORF56, RPLP0, TNK2, MAG, MMP8, HTR7, ADPRM, HCN2, QPCTL, GPN1, NPY4R, TOMM70, ARPP19, UCP3,
CCDC57, PTPRJ, SLC25A42, SPOCK3, MASP1, GPR132, HUWE1, SETDB1, SMG6, ZCCHC4, BET1L, HDAC6, NRDE2, BCL2, TRAPPC3, SENP3, HNRNPDL, KCNA10, TDRD1, METTL25B, HES2, SOX30, RNF17, XPNPEP1, CETN1,
CTLA4, TRMT61A, JPT2, CDC40, INTS3, FOXA2, TRIM25, PIP4K2B, MAFK, SLC30A4, CCR4, SPIDR, RAB2A, RPS2, CEP164, SLC18A3, CD40LG, CEACAM21, BTD, OR7E24, EXOSC1, RPL23AP53, SACM1L, USP39, CPNE3,
TGS1, ADNP2, TRAIP, SRSF3, DDX51, FGF8, SAA3P, BTF3P11, THNSL2, F2RL3, CAPN10, CRYBB2, INSRR, PDE7B, PDE1B, NECTIN1, KIF2C, VCPIP1, THTPA, COG5, PLSCR2, OCLM, HMGXB3, SOX14, IFNG,
ZBTB32, CHRNA4, PIGC, DOCK1, SLC52A1, RPS14, SF3B4, PRPF3, FASLG, FAM182A, SLC25A4, RGS9, SP140, PPEF1, OTOF, GPR75, UBE4B, INSL3, TBX4, ZPBP, PSMB1, TSR2, SPEF1, FAM66D, PPIA,
CDK19, HUNK, FOXD2, FOXN1, HS1BP3, ZDHHC3, C13ORF41, DPY19L1P1, PPARG, HFE, ODAD2, EDRF1, ANXA7, DLGAP2, PDX1, FGF22, MRPL9, S1PR2, CRX, LOC100288594, ROBO4, CCDC22, ZNF263, ZBTB14, CRHR1,
PCNA, ZMIZ2, EWSR1, PCYT1B, OR1D2, INSL6, PGRMC1, MAMLD1, RNF167, ANKMY1, PDIA5, ELK4, ATP5MC2, GPR37L1, ALG3, MAU2, KSR1, CRYGB, HABP4, TCL6, C1orf35, SPAG11A, S100G, PMF1, ENSA,
INO80B, UBE2I, SLC35A2, USP22, LMAN2, CXCR5, MAP3K19, SSTR5, WRNIP1, SRC, FAM182B, B3GAT3, AMELY, ADCY2, GLYR1, PRIM2, FGF23, NRF1, SFRP5, OR2H2, CEP250, PRDM9, PCDHGB6, FHIT, DRD1

Gene list: CDK19 knockdown 96h PC3
